Organism: Homo sapiens
Source: Enrichr library LINCS L1000 Chem Pert Consensus Sigs
Set type: genes differentially expressed after treatment with a drug or compound
Resource: https://maayanlab.cloud/sigcom-lincs/#/Download

Up-regulated or higher (244):
ARHGEF18, CHGB, CCNF, NSDHL, TTN, CXCL6, AHNAK, EIF1AY, SRGN, NCKAP1L, GATA2, UGDH, AMPD1, RUFY3, MYT1, NNMT, CRP, FKBP2, COL9A2, KIF14, ASXL2, ABCA8, LHFPL6, CKM, DUSP5,
IGF1, PDZK1, DST, MYOT, MAGEA3, COL15A1, PLAT, PFKL, TSPAN7, CRISPLD2, CFD, HERC2, USP6NL, REV3L, ACADVL, AKAP12, TMEM255A, NAV3, ST3GAL6, DTL, SPEN, SLC2A10, MAGEA6, SLAMF1, CACNA2D2,
DEFB1, MYH11, BLM, KDM5D, ACSL1, DLC1, BEX3, THSD7A, LAMC2, PDE8A, ATP5MC1, KLF11, TKTL1, MTUS1, HLA-DQB1, SMTN, CD70, U2AF1, ZCCHC14, PSMD3, PTPRG, IGFBP6, AEBP1, ME1, ITSN1,
PCK1, MMP10, PPM1D, UGT2B4, RFK, COL10A1, CCNB2, SCGB2A1, PRTN3, PDLIM3, CPA3, CCDC86, SNX11, PLAC8, DGKD, KLHL41, CDC20, TUBGCP3, RHOD, GOT2, MAGEA12, PRC1, CLGN, ADH5, SST,
PIEZO1, LSM5, ST6GALNAC2, CAV1, CASP10, TGM2, SNX10, ENPEP, TMEM164, MALL, REEP1, CHEK2, AFF1, DES, AZU1, G6PD, CFI, PAPSS2, UGT2A3, PIP5K1B, TENT5C, ZWINT, ADH1B, DNAJA3, MYH2,
RGS16, CD40, C3, NID1, ALDH1A1, SPARCL1, CES2, USP7, JRKL, ADGRF5, DNAAF5, NFE2L1, MYH10, UQCR10, MERTK, NBPF10, MT1M, TTK, TPSB2, FEN1, S100A7, BIRC3, BMI1, TASOR2, SERPINE2,
RBP1, ZBTB16, GUCA2A, TRIM14, SLC26A2, CLIC5, TNFRSF21, TMEM176B, TIMP1, GCH1, SPON1, GTSE1, MDH1, LGR5, NOTCH2, EBI3, RAI2, TPX2, SLIT2, MYL2, DDX3Y, MINPP1, SCARB2, NOTCH2NLA, DGKZ,
MT1E, CSRP3, PNKP, C7, NDUFC1, TNNC1, CAV2, DLD, REG3A, HDC, MYB, SDF2L1, MAGEB2, RUVBL2, TACC1, TSPYL5, PPP2R5E, PACSIN2, IGFBP4, ELANE, APBB2, PLA2G2A, RET, SERPING1, SEH1L,
AADAC, RARRES1, TPSAB1, GNAQ, DGLUCY, CA3, GPX3, AHCYL1, RHOBTB3, NUDT9, ORC6, C1S, HSD17B11, CLUH, GANAB, ACO2, HMGCS1, GCG, SLC19A2, EEF1A2, STAR, CNN3, LAMC1, TIAM1, LEPR,
SCAF4, GALC, IRS2, CDH19, PBX3, TXNIP, AOX1, NPTX2, CEBPB, CD200, IQCK, PDLIM5, TMEM100, NDUFS8, NR5A2, SLC39A14, CYCS, FABP1, CXCL10

Down-regulated or lower (246):
ABCC5 ABHD5 ABHD6 ACOX2 ACP6 AKR1A1 AKR7A2 ALDH2 ALDH7A1 AOPEP AQP3 ARG2 ARMCX2 ASAH1 ATP6V0E2 AUTS2 BAALC BACE2 BBOX1 BIK BLNK BPGM BPHL C2CD5 CA12
CALB1 CALU CANT1 CAPG CCR1 CCR5 CD3D CD81 CD8B CD9 CDC42 CDKN1B CEACAM6 CEMIP CHI3L1 CHIC2 CKB CLDN4 CLEC2B CMPK1 CORO1A COTL1 CPS1 CRABP1 CRABP2
CRK CRYAB CSRP2 CST7 CTSB CTSC CTSH CTSZ CX3CR1 CXCL12 CXCL3 CYP4B1 CYTH4 DCLK1 DHRS3 DKK1 DKK4 DNAJB6 DNAJC12 DUOX2 EGR3 EIF1AX EIF2S3 ELF3 ENTPD3
ETNK1 EVI2A F2R F2RL1 FABP7 FAR2 FAXDC2 FCGBP FOXG1 FPR1 FRAT2 FRMD4B GABRP GFAP GNG11 GNLY GPER1 GPM6A GPM6B GPNMB GPR137B GPR183 GPR37 GSPT1 GSTA4
GULP1 GZMB GZMK HERC6 HEY1 HMOX1 HOPX HOXA10 HPGD HPN ID4 IFI44 IFI44L IFIT1 IFITM1 IL6R IQGAP2 ITGAE ITGB1BP1 ITPKB KCNE4 KDM3A KDM6A KLRK1 KRT1
KRT2 KRT7 LAP3 LCK LDHB LMO4 LOXL2 LRBA LY96 LYN MAF MAFB MAP2K6 MBP METTL9 MICU2 MLPH MUC5AC NAV2 NCK1 NDP NEBL NEDD9 NFATC4 NLGN1
NOTCH1 NQO1 OFD1 PCP4 PDCD10 PDCD4 PF4 PGAM1 PGGHG PGK1 PHLDA1 PLBD1 PLEKHA5 PLEKHB1 PLEKHM1 PLP1 PLS3 POLR2I PPM1H PPOX PPP1R3C PRODH QPCT R3HDM4 RAB32
RAB40B RAMP1 RASGRP1 RBM3 RBPMS REEP5 RESF1 RGS13 RHBDF1 RHEB RIT1 RNF7 RUBCNL S100A11 S100P SALL2 SASH3 SELENBP1 SELENOP SERP1 SERPINB5 SERPINI1 SFTPA2 SH3BGRL SH3BP4
SHTN1 SIRT3 SLC2A1 SLC6A14 SLC7A11 SMS SOX9 SPINK1 SPON2 SSBP2 STC2 STEAP1 STK26 SULT1C2 TACSTD2 TCEA1 TCL1A TESC TF TFRC TGFBI TM4SF1 TMBIM4 TMC5 TMED3
TMEM45A TPD52L1 TPM4 TRPS1 TSPAN5 TSPAN8 TUBA1A TUBB2A TXNDC9 TYRP1 UBQLN2 URI1 VAMP1 WWTR1 YWHAE ZFAND1 ZFP36L1 ZIC1 ZNF239 ZNF589 ZYX

Gene list: Phthalic-Anhydride
